Silenced gene: FBXO5
Species: Homo sapiens
Database: CM4AI KOLF21J CRISPRi Gene Perturbation Atlas, Harmonizome

Up-regulated genes (250):
ABCA12, ABCA9, ABCB1, ABI1, ADIRF, ADRB1, AFAP1, AKR7A3, ALG10B, ALLC, ANKHD1, ANTKMT, APH1B, APOB, ARHGAP23, ARMH2, ASB4, ASCL5, ATG9B, AVPR1B, AWAT1, BCL7A, BLM, BTN1A1, C10orf105,
C11orf91, C17orf113, C1orf167, C1orf202, C20orf204, C22orf42, C3, CALML6, CATSPERZ, CBX8, CCDC152, CCDC186, CCDC27, CCDC9B, CCSER2, CD248, CDADC1, CDC42BPG, CDHR4, CELA3A, CEP192, CFB, CHRNA10, CLDN9, CLIC5,
CMTM2, CNBD1, COMMD4, COX5A, COX8C, CPSF4L, CRBN, CREB3L3, CRHR1, CRYBA1, CTAG2, CXCL13, CXCR5, CYB561, CYP2C19, CYP2F1, CYP4F22, DCST1, DDX27, DLEC1, DNAH10, DNAJC22, DNASE2B, DRD2, EGR2,
EID2, ELF4, EPCIP, ERAP2, ERMN, FAM167B, FAM170A, FAM209A, FGF18, FIBIN, FIMP1, FOXD4L5, FZD7, GAD1, GAGE10, GAGE2A, GALR3, GCLM, GCM1, GCM2, GCOM1, GDF6, GGN, GID4, GJC2,
GLYAT, GNGT2, GPM6A, GPR160, GUCY1A1, H1-6, H2BK1, H3-5, HAMP, HAPLN1, HBEGF, HBG2, HLA-DPA1, HLA-DQA2, HTR2B, IFI16, IGIP, IK, IL33, IL9R, INMT, ITGA7, JTB, KCNAB1, KCNIP3,
KCNJ16, KCNS2, KHDC3L, KHDC4, KIAA1755, KIF16B, KISS1, KLK7, KLRK1, KY, LAMA5, LAMP3, LDHAL6A, LGR6, LIMK2, LOC124900192, LOXHD1, LPA, LRRK2, LY6L, MAD2L1, MAP4K2, MBD2, MROH6, MRPS26,
MS4A3, MYH7B, MYL5, MYLK4, MYO1G, NFIC, NHLH2, NHLRC1, NLRP10, NPFF, NRROS, OAS3, OGFOD1, OPRM1, OR2A12, OR4D1, OR52P1, OSGIN1, OXTR, P2RY2, PCDHA11, PCDHB11, PCDHB12, PCMT1, PGLYRP1,
PHOSPHO1, PLXDC1, PLXND1, PMCH, PNPLA8, PPIL6, PPP2R2B, PRB2, PRDM7, PRSS2, PTGER3, RAB8A, RAB9B, REEP6, RGS8, RNASET2, RNF223, RWDD4, SCIN, SCN1B, SCRT1, SEMA6C, SH2D7, SHCBP1L, SHISA3,
SIAH3, SIX1, SLC10A4, SLC15A5, SLC30A2, SLC34A3, SLC6A11, SLC6A13, SLITRK3, SMCO3, SPRR2A, SPTB, SPX, ST6GALNAC2, STAB2, STARD6, SYCP3, TAF11, TBC1D9B, TCAP, TEKT5, TF, TFAP2A, TH, THSD7B,
TMEM139, TMEM200C, TMEM31, TMEM71, TMT1B, TP53INP2, TRAK2, TRIM27, TTC22, TTC29, TUBB8, UCP1, USH1G, WFDC1, ZCCHC9, ZDHHC20, ZFAND1, ZNF324, ZNF441, ZNF541, ZNF560, ZNF7, ZNF774, ZNF804B, ZNF808
